Organism: Homo sapiens
Source: Enrichr library Disease Perturbations from GEO
Set type: genes differentially expressed in disease samples or models against controls
Resource: http://www.ncbi.nlm.nih.gov/geo/

Up-regulated or higher (220):
PID1 RPL36 ACTB LTBP4 CSTB MYOC EFEMP1 PRDX1 MUTYH MTCH1 MYLK MFAP4 CFD CEBPD RHOC TUBB VWF HBD H3-3B MT1H CXCL14 COL16A1 RACK1 NAMPT PKD1P1
ATP1A2 CRISPLD2 IFI6 RPLP2 ELN HLA-DRB5 BTG2 CXCL2 CCN1 SPTBN1 FBLN1 TIPARP RPL13AP6 FGL2 C1R PILRB PABPC1 PLPP3 PRELP LHFPL6 FHL1 IFITM1 SLAMF7 ITGBL1 APOD
FNDC3B ISG15 SPARC CCL2 ZFP36L2 ACTBP9 CCL8 NDUFB1 FTL RPS15A EEF2 MIR22HG LOC399491 DDIT4 LRP1 SIK1 RPL39 PPDPF CISH IGF2 RPL36A USP10 RGS2 RPL10A RPS13
RPL6 MMP2 C1QA KIR2DL5A DEPP1 SOD3 TGFBI TUBA1C ID3 SELENOP H4C3 RPL3 FBLN2 GABARAP NPIPA1 MYH10 CHRDL1 CD74 RPS28 C1S HLA-B RPL38 PLSCR4 TRMT5 ACTA2
APP ADIPOQ HBB MYC BHLHE40 C3 CCL3 RPL13 FMOD RPS29 DCN RFTN1 FLNA AKR1C2 EEF1A1P9 HUWE1 THBD TPT1 RPS19 FSTL1 ITM2A FBXW12 RPL9 ABCA8 AKR1C1
RPL28 AKAP12 RPS4X MT1E COL1A2 MYH11 ID1 ANXA2P2 EMP1 CD81 COL6A2 ID2B TSPAN7 RPS15 RPS18 HLA-E VCAN FCGRT RPS21 SERPING1 CTSF MT1X ACADVL RPS11 CST3
NFIL3 FABP4 COL14A1 CFHR1 RPS14P3 KLF10 RPL19 C7 USP48 CD53 ID2 SERPINF1 GSN MIF IGFBP2 ZBTB16 RPL13A IFITM3 HMGN2 CRYAB PPP1R14B RPL8 MT1M VIM PPIB
IGFBP5 HLA-C IER3 SFRP4 GJA1 RPS16 PRR11 RPL37A EEF1G ACTN4 RPS9 NFKBIA IL6 MT1HL1 CNN3 TXNIP HBA1 EEF1A1 H1-10 CEBPB GPX3 CKB CD99 COL1A1 XIST
EEF1B2 PDGFRL RPL24 SNAI2 CLEC3B IRF1 FRZB F3 TIMP3 IFITM2 ZCCHC24 AEBP1 THBS2 UBA52 NNMT RPS23 IGFBP4 MT1F DUSP1 COL3A1

Down-regulated or lower (380):
A2M ACADM ACKR3 ACTG1 ACTG2 ACTR10 ACTR3 ADAMTS1 ADGRL3 ADH1B ADH5 ADI1 ADIRF AGAP7P AGAP9 AGT AKTIP ALDH2 AMIGO2 ANXA7 AP3S1 ARGLU1 ARHGEF10L ARL5A ARL6IP5
ARL8B ARPC5 ASAP2 ASPN ATF3 ATP1B3 ATP5F1A ATP6V1G1 ATRAID AXL BCAS2 BCL6 BDH2 BMI1 BTBD1 BTF3 C11orf58 C14orf132 C8B CALD1 CALM1 CAND2 CAP1 CAP2 CAPN2
CAPZA2 CASQ2 CAST CAV1 CAV2 CAVIN3 CCN2 CCN3 CCN5 CCNL1 CD151 CD164 CD46 CDH13 CDKN1B CFL1 CHCHD2 CHPT1 CHST15 CLDND1 CLIC4 CLK1 CLU CNIH1 CNN1
COL18A1 COL4A5 CORO1C CREG1 CRIM1 CRTAC1 CRYZ CSDE1 CSRP1 CSRP2 CYB5R3 CYCS CYFIP1 DAZAP2 DBNDD2 DDX5 DEK DGKD DNAJB1 DNAJB4 DPYSL2 DPYSL3 DYNC1I2 DYNLL1 DYNLT3
EFHD1 EFR3A EGR1 EGR3 EI24 EID1 EIF1B EIF3CL EIF4A2 EIF4G2 EMC7 ENAH ENDOD1 EOGT EPAS1 EPS15 EPS8 FDFT1 FGF13 FHL5 FILIP1L FN1 FOS FOSB FTH1
FTH1P5 FUBP3 FZD7 GABARAPL3 GEM GHITM GNG10 GNG12 GNPAT GOLGA8G GOLGA8H GRAMD2B GRIA2 GTF2H2B GUCY1A1 GYG1 HACD1 HEBP2 HEY2 HIGD1A HINT1 HLA-A HLA-F-AS1 HLTF HMGN3
HNRNPA1P10 HNRNPH2 HNRNPR HOXB2 HSD17B12 HSD17B4 HSP90AA1 HSPA1A HSPA1B HSPA2 HSPA8 HSPB8 HSPD1 HSPH1 ID4 IER2 IER5 IFRD1 IGFBP6 ILK INPP5A IQGAP1 ISCU ITGAV JUN
JUNB KCNAB1 KIAA0894 KLF2 KLF4 KLHDC2 LAMA5 LAMC1 LAMTOR3 LASP1 LBR LDHA LDHB LDOC1 LGALS1 LIMA1 LMCD1 LMOD1 LOC728825 LRP10 LRRFIP1 LTBP1 MAFF MAN2C1 MAOB
MARCHF6 MATR3 MBNL1 MCAM MEIS2 MGST3 MICA MIR1244-3 MKNK2 MMADHC MORF4L2 MPC1 MTHFD2 MTR MUSTN1 MXI1 MXRA5 MYL12B NAP1L3 NARS1 NBPF15 NDUFA5 NDUFB6 NDUFC2 NEK7
NIBAN1 NOTCH2NLA NOTCH3 NPTN NPY1R NRN1 NSA2 NT5C2 NT5E OAT OGN OSBPL9 PALLD PARK7 PCNP PCSK7 PCYOX1 PDCD10 PDGFC PDLIM3 PDZRN3 PELI1 PGF PITPNB PKD2
PLN PLS3 PNISR PNMA1 PNRC2 POSTN PPP1CB PPP1CC PPP2CB PPT1 PRKACB PRKAR1A PRNP PRUNE2 PTBP2 PTGIS PTK2 RAB8A RABGAP1 RAI14 RAP1A RBBP7 RBM39 RCAN2 RERGL
RGS5 RHOA RHOT1 RIN2 RND3 RNF103 RNF11 ROCK1 RPL23A RPL36AL RPS26 RPS27L RRAS RSL24D1 RSRP1 RTRAF S100A10 S100A4 S100A6 SARAF SCHIP1 SCRG1 SDC2 SEC24B SEC62
SEMA3E SEPTIN10 SEPTIN7 SERINC1 SERPINE2 SETD1B SH3BGR SH3BGRL SLC25A3 SNCG SOBP SOD1 SORBS2 SPARCL1 SPOP SRP9 SRSF3 STK38L SUCLA2 SUCLG2 SULF1 SUMO2 SUSD5 SYNM TAF7
TAGLN TAX1BP1 TBCA TCEA1 TCEAL1 TCEAL4 TES TGFB1I1 THOC7 TM9SF3 TMED10 TMEM35A TMEM47 TNC TNFAIP6 TNFAIP8 TNS3 TOB1 TOP2B TPH1 TPM2 TPM4 TRAF5 TSC22D1 TSPYL1
TTLL7 TUBA1A TUBA1B UBA2 UBC UBE2E3 UBQLN2 UFM1 UGDH UGP2 UQCRB USP32P2 USP6 VAPA VAT1 VCL VPS4B WSB1 WWTR1 YBX1 YPEL5 YTHDC1 YWHAB YWHAQ YWHAZ
ZEB1 ZFAND5 ZFP36 ZMPSTE24 ZNF160

Gene list: type 2 diabetes mellitus DOID-9352 human GSE13760 sample 882
Study: GSE13760
